# KLF2 KD HUMAN GSE55667 CREEDSID GENE 2879 UP

Organism: Homo sapiens
Source: ChEA3 benchmark signatures
Content: genes that go up after a single transcription factor is knocked out, knocked down or overexpressed (GEO study)

Genes (328):
ADAM9, NT5C3A, SAT1, SEC23A, DYNLL1, SLC16A14, RAN, NUSAP1, CNOT6, CDKN1B, ISG15, NMD3, EVI2B, MT-ND4, DCAF6, XRCC6, MBNL1, EIF4G2, GET1, PRMT1, MXI1, CRYZ, AASDHPPT, TFRC, CACYBP,
TUBA1B, PIM2, CTPS1, GNG5, CKS2, RPIA, RRM2, PRDX1, PSME1, TVP23B, TUBA4A, PSMB1, KARS1, MORC3, PGK1, PSMA6, CLIC1, DNAJA1, BIRC3, HSP90AB1, ATP5PO, NUCLEOLIN, DNAJC15, CYTIP, PWP1,
NDUFB9, PLEKHB2, TMEM14C, VAPA, ATP5F1B, KCTD3, MRFAP1, PRC1, MT-ND2, TAF7, RASSF5, EIF2A, SELENOT, SETP4, SDHD, RAB1A, HLA-DRB5, TXN, DLAT, YWHAG, RPL6, GAPDH, SLC25A5, MRPL3, CERS2,
UQCRC2, RPP21, HAUS1, ST13, NMI, HERC5, TCP1, TALDO1, LDHB, UQCC2, PSMA1, INTS13, AKIRIN1, IFIT1, SLIRP, PPID, CDK2AP1, RB1CC1, EIF3D, TUFT1, MT-CO1, CTSS, NAA50, PRKAR1A, TMEM126A,
EIF2S2, RPL11, ETFA, MT-CO3, PSMB8, RARS1, TAGLN2, RBM3, OAS1, CLEC2B, HSPA4, UBE2S, IFI16, GDI2, CCT2, RNASEK, ANXA2, NSMCE1, PFDN4, ME2, CXCL10, ARRDC3, MRPL21, METAP1, NACA4P,
NDUFB3, RAB9A, LYSMD2, COX4I1, TOMM5, RPP40, FAM162A, TOP1, MFN1, VDAC2, IGF2R, MIR21, SAMD9L, PTGES3, PSMB4, PFKM, LHFPL2, HDAC1, DIABLO, TMEM147, ARPC3, NDUFB2, MAPRE1, SNHG12, MRPL32,
SDHAP1, TOB1, SYPL1, ANXA7, COX6C, STX12, JPT1, STAT1, UFC1, IFIH1, C1QBP, SSB, CENPH, HMGB1, PELI1, CXCL8, PSMA7, TMEM230, NDUFA3, UBE2L6, STK26, CCT3, SYNGR2, NDUFA8, H2AC19,
PPT1, UBA3, NAE1, DEGS1, TUBA1C, PARK7, MORF4L1, RRP1B, PSMD2, SKP1, MTIF2, NBPF11, DDX39A, H2AC6, MCUR1, MX1, PSMD4, CPNE3, ZNG1A, VTA1, NBPF10, S100A4, IFIT3, CCT4, XRCC5,
CD47, HLA-DRA, EIF4A2, CAP1, CYC1, RGS1, TUBB4B, AARS1, HSPE1, CXCR4, MMADHC, HNRNPA3, SRGN, MRPL42, DYNLT3, PSMD1, HLA-B, SERINC1, HIGD1A, HLA-DRB1, PSMB5, MAGEA12, MRPL36, NDUFA12, NOP58,
MORF4L2, ISCU, PDCD4, RPL4, TKT, ODC1, YWHAQ, HSP90AA1, TPI1, CENPS, UBC, MALAT1, HSPA8, BST2, CLTC, IL10RA, CCT5, STUB1, TEX19, OAZ1, MTHFD1, ATP5MC1, NDUFS2, LAMTOR5, SCO2,
TLNRD1, TMEM69, HSPH1, APP, VDAC1, IFI6, COPRS, LTB, COX7B, MTPN, ACSL1, CNOT11, TP53INP1, KLHL15, HACD3, SLC25A32, WDR12, ADAR, ANP32E, ENO1, HMGN3, NBPF14, NBPF15, LINC01215, NDUFS5,
SERPINE2, BCAP31, PSMB6, CSDE1, EID1, GMFB, RPL26L1, TAP1, COXFA4, ZNF267, SERF2, RRAGD, NDUFS6, ATP5ME, ALG8, AHSA1, ACTG1, KRT18, ARL6IP5, PABPC4, PFDN2, PSME2, GNL2, PNPT1, CCT7,
EIF4A1, MORF4, SET, SMS, DDX1, GPBP1, ACTR3, MKNK2, PIM3, TMA7, RNF149, TIPIN, LAPTM4A, MDH1, SLC39A10, YRDC, RPL13AP6, AMMECR1, TUBB, MRPL47, COX7A2, FASTKD1, ATP6V1A, ATP5F1C, MAPK6,
CLDND1, UQCRFS1, MAP3K1
